SLC52A2
Homo sapiens, CM4AI KOLF21J CRISPRi Gene Perturbation Atlas, Harmonizome

Up-regulated genes (275):
ADAM8 ADAT3 ADGRG3 ADRA1B AGA AGBL1 ALDOB ALOXE3 ALPG AMER2 ANKRD28 ANKRD62 APOC2 ARHGEF38 ATP13A4 ATP1A4 ATP2B3 BARHL2 BCL2A1 BSND BTNL3 C10orf90 C13orf46 C1GALT1C1L C1orf53
C8G C8orf74 C9orf152 CACNA1I CASP1 CATIP CCDC116 CCL5 CD177 CD68 CD96 CDCA8 CDIN1 CDK8 CEACAM16 CEACAM7 CELA1 CFAP119 CFAP299 CFAP47 CHKB CHLSN CIMIP7 CLEC18A CMPK2
CMTM8 CNP CNTF COL9A2 COPA CPO CREBRF CRTAM CSRNP1 CSTF1 CTXND1 CYP2C19 CYP2C9 DAG1 DBX2 DCBLD2 DDX53 DDX60L DET1 DHX35 DNAI2 DNAI7 DNASE2B DRC5 DSG1
DTHD1 DYNAP EGR3 EPCIP FABP12 FAIM2 FAM161B FAM180B FAM9B FBXL3 FBXL8 FITM2 FKBP1C FOXE3 FRK FUT3 GAD1 GALR3 GC GCM1 GCNT3 GCSAM GH1 GNAT3 GOLGA8N
GPALPP1 GPR150 GPR151 GPR37L1 GPR55 GRAPL GRIN2C GSTT4 H1-6 HHLA2 HK3 HLA-DPA1 HMX3 HNF4A HPCA HPGDS HRH4 HSD17B13 HTRA4 ICAM2 IFIT2 IGFL3 IL5RA INSRR IRF6
ITGAX JAML KCNH3 KCNJ15 KIRREL1 KISS1 KLK5 KLLN KRTAP5-10 LAMB3 LBX2 LCT LRP12 LRRC24 LY96 MBD3L3 MEOX1 MEP1A MFAP5 MGAM MMP24 MROH8 MRRF MSX1 MYOT
NDC80 NDRG1 NFILZ NGB NPAS4 NPIPA8 NR1I3 NRSN1 NTN5 NUTM2B OPRL1 OPTC OR14K1 OR2T8 OR4N2 OR51Q1 OR52E5 OR52H1 PACSIN3 PADI4 PAX6 PCDHA2 PCDHGA9 PDC PDCD1
PDE6A PDF PHF8 PIH1D2 PLA2G1B PLAAT2 POF1B POLR3K PON1 POP7 PPP1R14C PPP1R14D PPT2 PRB1 PRDM15 PRELP PRG4 PRH2 PRKAR2A PRM1 PSCA PSMD2 PSME2 PTCRA PTGDR2
PTGER1 PTPN20 PTPN22 PTPRC RAPSN RASAL3 RASL11A RFPL1 RIBC1 RIIAD1 RIMBP3 RNF148 RNF222 RRAD RSPH6A S100G S100P SATL1 SCGB1D2 SCML4 SCNN1G SFI1 SGCG SH2D4B SIDT1
SIGLECL1 SIX6 SKA3 SLA2 SLC18A1 SLC35G6 SLCO1C1 SLK SMLR1 SMO SOST SPAAR SPATA25 SPATA31F3 SPATA31H1 SPINK6 SPMAP1 SPNS3 SYNPO TAPBPL TAS1R1 TBCCD1 TBPL1 THTPA TMEM52B
TNFRSF13B TNFRSF6B TPPP TRIM29 TRIM73 TRPV5 TSC22D4 TSLP TSPAN1 TTLL3 TULP1 UBE2E2 UBE2U UHRF2 UNC13C UPK3B VAV1 WFDC6 WNT16 XIRP2 ZAP70 ZC3H11D ZNF226 ZNF564 ZNF626
